Organism: Homo sapiens
Source: Enrichr library LINCS L1000 Chem Pert
Set type: genes differentially expressed after treatment with a drug or compound
Resource: https://clue.io/

Up-regulated or higher (32):
- ADGRF5 (adhesion G protein-coupled receptor F5)
- APOC1 (apolipoprotein C1)
- C1QA (complement C1q A chain)
- CD200 (CD200 molecule)
- CD44 (CD44 molecule (IN blood group))
- CD55 (CD55 molecule (Cromer blood group))
- CD59 (CD59 molecule (CD59 blood group))
- CDH1 (cadherin 1)
- CHST1 (carbohydrate sulfotransferase 1)
- CMAHP (cytidine monophospho-N-acetylneuraminic acid hydroxylase, pseudogene)
- HCLS1 (hematopoietic cell-specific Lyn substrate 1)
- HLA-DQA1 (major histocompatibility complex, class II, DQ alpha 1)
- IFI27 (interferon alpha inducible protein 27)
- IGKV1-5 (immunoglobulin kappa variable 1-5)
- KCNN4 (potassium calcium-activated channel subfamily N member 4)
- LAMP3 (lysosome associated membrane protein 3)
- LDLR (low density lipoprotein receptor)
- MTUS1 (microtubule associated scaffold protein 1)
- MX2 (MX dynamin like GTPase 2)
- NEDD9 (neural precursor cell expressed, developmentally down-regulated 9)
- NLRP2 (NLR family pyrin domain containing 2)
- PIR (pirin)
- PLAT (plasminogen activator, tissue type)
- PLCB1 (phospholipase C beta 1)
- RNASE1 (ribonuclease A family member 1, pancreatic)
- SLC7A11 (solute carrier family 7 member 11)
- SNX11 (sorting nexin 11)
- SPP1 (secreted phosphoprotein 1)
- ST6GALNAC2 (ST6 N-acetylgalactosaminide alpha-2,6-sialyltransferase 2)
- TOX3 (TOX high mobility group box family member 3)
- TSC22D1 (TSC22 domain family member 1)
- UCP2 (uncoupling protein 2)

Down-regulated or lower (32):
CDC7, FEN1, CREB1, DDX3Y, CDC25A, CCNE2, PLBD1, HOXA10, CXCL14, GNAI1, PCNA, OSBPL8, TCN1, MYBL1, SPINK1, SLC2A5, CDCA4, PDIA3, PLA2G2A, USP1, EIF1AY, SLC2A3, ADD3, WEE1, FHL1,
CA12, SLC7A5, CLC, CTSV, GINS1, SRSF5, AK4

Gene set: LJP006 MDAMB231 3H-palbociclib-3.33
